# CPC006 SW480 6H-ingenol 3, 20-dibenzoate-10.0

Organism: Homo sapiens
Source: Enrichr library LINCS L1000 Chem Pert
Set type: genes differentially expressed after treatment with a drug or compound
Resource: https://clue.io/

Up-regulated or higher (118):
CST8, ITGA2B, DDX31, ARL2BP, LAP3, AGO2, CHMP4A, ALDH18A1, CHAT, EZH2, CALM1, NOX4, CDC25B, XBP1, ADAMTS8, UBE3C, SH3BP5, ATP2C1, BCAN, CD74, EPB41L3, CCND1, ETF1, HLTF, DERA,
ASIC2, HNRNPA3, CLDN7, ARHGEF3, GRWD1, CASP1, IFNA2, ATP1A1, BTF3P11, EMSY, EIF4E, GTF2IRD1, ERG, CALU, DDX18, STXBP1, ATXN10, FERMT2, AQP1, EDEM3, CNPY2, MTCL1, LIMK1, AOX1, SYK,
ADH5, TAFAZZIN, GTF2H2B, ATP11A, ABHD2, CENPS, DHRS7, LOXL3, ATP6V1C1, RAC2, RAD51C, HLF, ATP5F1D, HNRNPAB, CASP6, FBLN1, ATXN2L, CCDC106, NUP62, EIF2S2, CORIN, SLC6A12, AP1M2, CEP76, RASGRF1,
MVB12B, ENC1, AKR1B1, ILK, DPP3, BCL2L10, APEH, CDH10, CEP72, PRPF18, CHMP1B, RAB11B, ARL4A, ASAP3, ARID5B, INHBE, RAP1GAP, CLN8, FMO2, BCKDK, TPI1, STIMATE, HTR5A, BAIAP2, INTS3,
BCR, NRG1, PHKB, BORCS6, MTERF3, BCL10, ELAVL2, PTK2B, DPT, GMCL1, CLCNKB, RRP1B, ARHGAP19, EIF2B3, ACSBG1, GUF1, EMC7, IGSF9B

Down-regulated or lower (39):
DNAJC4, TSPAN4, PTPN13, COPB2, IDUA, BBS4, COX7B, TNFRSF21, KRIT1, ABCD1, NUBP2, IL1B, DMPK, GUSBP11, EIF4EBP1, DDX17, CDH2, GPRASP3, BEX4, DLK2, TGM2, GNB1L, AMOT, GDPD5, COLGALT2,
ALDH9A1, CD8B, ATP6V1C1, CRB1, CHIC2, PSG3, TMEM97, GABBR2, FGA, TRAM2, ADAMTS7, AKR1C1, VAMP1, FXYD6
